Gene set: CPC015 MCF7 6H-perphenazine-10.0
Species: Homo sapiens
Database: Enrichr library LINCS L1000 Chem Pert
Set type: genes differentially expressed after treatment with a drug or compound
Resource: https://clue.io/

Up-regulated or higher (25):
- ADSL (adenylosuccinate lyase)
- ANK1 (ankyrin 1)
- APMAP (adipocyte plasma membrane associated protein)
- B3GALT4 (beta-1,3-galactosyltransferase 4)
- BRD3OS (BRD3 opposite strand)
- CLOCK (clock circadian regulator)
- CNOT7 (CCR4-NOT transcription complex subunit 7)
- DECR2 (2,4-dienoyl-CoA reductase 2)
- GUF1 (GTP binding elongation factor GUF1)
- HSPH1 (heat shock protein family H (Hsp110) member 1)
- KCNJ9 (potassium inwardly rectifying channel subfamily J member 9)
- KDELR3 (KDEL endoplasmic reticulum protein retention receptor 3)
- KDM6A (lysine demethylase 6A)
- KRT33A (keratin 33A)
- LOX (lysyl oxidase)
- LSM14A (LSM14A mRNA processing body assembly factor)
- MEAK7 (MTOR associated protein MEAK7)
- MELK (maternal embryonic leucine zipper kinase)
- NOTCH1 (notch receptor 1)
- PVR (PVR cell adhesion molecule)
- STX1A (syntaxin 1A)
- TCF3 (transcription factor 3)
- TLK1 (tousled like kinase 1)
- TMEM230 (transmembrane protein 230)
- VCAN (versican)

Down-regulated or lower (4):
- CEP135 (centrosomal protein 135)
- HUS1 (HUS1 checkpoint clamp component)
- PRPF4 (pre-mRNA splicing tri-snRNP complex factor PRPF4)
- WDR83OS (WD repeat domain 83 opposite strand)
